Bisphenol A
Homo sapiens, Enrichr library Proteomics Drug Atlas 2023

Set type: proteins whose abundance changes after treatment with a compound
Resource: https://www.nature.com/articles/s41587-022-01539-0

Up-regulated or higher (146):
ZNF101, HPSE, PLEKHN1, NFE2L1, SLC6A8, AIFM2, MPDU1, MAPK14, ASAP3, WDR11, CRY1, LAMA5, NPHP3, GAPDHS, MRPL51, TSLIG3C, TMEM263, SYNGAP1, SLC35A4, DHRS7B, STAT2, DTD1, NUDT2, DNAH14, MAP3K20,
DSTN, NOL9, SPRED1, SEC11C, NT5C2, MYH15, NEDD4, ZNF669, SCAPER, TRPM4, MYNN, CD320, KIF3C, NEMP1, LSM5, LASP1, EPHX1, PLEC, CCDC167, SIMC1, PIGU, LARGE2, TMEM94, RAD54B, METAP2,
COQ9, SLC35F2, NECAP1, CUL4A, NMT2, BCL2L1, ALG5, CD47, TMEM135, TMEM33, TENT2, SIAE, RECQL5, ATP1A4, DDX60, SEPSECS, DSE, NBEA, DDX4, NCBP2AS2, HYAL2, NOL11, PDZD11, TEX30, PBX3,
MYO15A, RUSC2, DTNB, MIEN1, H1-2, REPIN1, RXYLT1, DIRAS1, SIGIRR, NAA40, MICOS10, CLP1, PARP2, PKD2, IFRD2, RCAN1, KLHL11, RRP7A, GON4L, PRMT8, PKM, PPP2R5C, WDR20, SLC6A17, PLCD1,
MIB2, TUBA1C, ZBTB3, APBA3, TTC19, ECE1, GLB1L2, CCNQ, PDCD6, H1-4, RPLP0, PLEKHG3, PTP4A2, SNX18, UBQLN2, ANTKMT, FKBP14, THUMPD3, NUTF2, TMBIM6, RBM23, ITPRIPL2, CLPTM1L, CTNND2, CARNMT1,
COQ10B, HMGXB3, WDR26, TNFRSF1A, CDCP1, ARL3, COMMD3, MGA, PRR3, TRIM14, CTDNEP1, HAPLN3, TIFA, CYB5D2, CD9, CLK1, IFT140, YPEL5, PIGS, PIP, PPP1R15B

Down-regulated or lower (147):
ACTB, ADIRF, AGPAT1, AKT1S1, ALS2CL, ANKRD24, ANKRD26, ANTXR1, AP4B1, ARHGAP5, ASXL2, ATP5PF, ATP6V1F, ATXN1L, CDC26, CDC42SE2, CIAO2B, CKS1B, CMC2, CNBP, COX16, CPAP, CRCP, CRELD2, CRTC1,
DBNL, DDX46, DPYSL2, EIF2B4, EPB41L1, EPHA4, ERICH5, FAM107B, FAM219B, FAM53C, FARP2, FBRSL1, FSIP2, GATC, GID8, GLA, GLCCI1, GON7, GRAMD1A, GSE1, GTF2H2, HECA, HLA-E, HSBP1, IGFBP2,
IKBKG, INAVA, JAG2, JPT1, KLHDC2, LASP1, LRRC7, LSM1, LYSMD2, MARVELD3, MBP, MCL1, MCRIP1, MED6, MED8, MICA, MISP3, MKRN3, MNAT1, MORC4, MT1E, MYCBP, MYL9, MYZAP, MZT2B,
NDUFB8, NEK4, NET1, NEURL4, NF1, NFXL1, NR1D2, NRBF2, NSUN3, OMA1, PAIP1, PDCD5, PFDN1, PHC1, PI4KA, PLA2G6, PLPP6, PPHLN1, PPP1R14C, PPP1R2B, PSAP, PTMS, PXN, RAB12, RAMAC,
RBM48, RHBDF1, RNF111, RNF126, RNF166, RNF181, RNF7, RUNDC1, SC5D, SDCCAG8, SLC10A4, SLC26A2, SLC49A4, SOS2, SRGAP3, SRSF7, SS18, SSNA1, SSR3, STMN1, STMN2, TANGO2, TANK, TCTN3, TGFB1I1,
TICAM1, TMA7, TMEM242, TMSB10, TRPM7, TSSC4, TTLL4, UBXN1, VGLL4, YAP1, ZBTB43, ZC3H12A, ZGRF1, ZNF428, ZNF460, ZNF503, ZNF518B, ZNF564, ZNF624, ZNF646, ZNF771, ZYX
